A549 TIE2 KINASE INHIBITOR 1ΜM 24H
Homo sapiens, Enrichr library Sciplex Drug Perturbation Signatures 2025

Set type: genes differentially expressed after treatment with a drug or compound
Resource: https://jaspar.elixir.no/

Up-regulated or higher (499):
AAK1, ABCF2, ABI2, ABTB2, ACACA, ACD, ACLY, ACTG1, ACTN4, ADD1, ADGRG6, AFG2A, AHCTF1, AHNAK, AK1, AKAP12, AKIRIN2, AKR1C2, AKR1C3, ALDH3A1, ALDH9A1, ANAPC11, ANKLE2, ANKRD13C, ANKRD17,
ANLN, ANP32B, ANXA1, AOPEP, AP2B1, APEX1, AREL1, ARF1, ARHGAP35, ARID4B, ARRB1, ASAP1, ASPM, ATAD2, ATAD5, ATG7, ATM, ATP2A2, B4GALT5, BASP1, BCAS4, BCL2L1, BCLAF1, BDP1, BICD1,
BPTF, BRCA1, BRIP1, BSG, BTRC, C2CD5, CAB39, CALM2, CAMK2G, CAMKMT, CARM1, CAVIN1, CCDC137, CCND3, CCT5, CCT6A, CCT7, CD2AP, CD63, CDC27, CDC42SE2, CDK5RAP2, CDKL5, CDR2, CENPB,
CENPF, CENPI, CENPP, CEP128, CEP20, CEP290, CFDP1, CHCHD2, CHD4, CHEK1, CIP2A, CKAP5, CLEC16A, CLSTN1, CLTC, CMSS1, COA1, COBLL1, COL5A2, CPSF2, CSNK2A2, CTBP2, CTCF, CTNNA3, CYB561,
CYRIB, DCAF16, DCAF7, DCBLD2, DERL2, DIAPH3, DIP2B, DMXL1, DNAJB6, DNAJC5, DNAJC7, EBF1, ECE1, EEF2, EFNA5, EIF2B3, EIF3I, EIF3K, EIF4B, EIF4G1, EIF5AL1, ELOVL5, EML4, EMP2, ENO1,
ENTPD4, EP300, EP400, EPB41L2, ERGIC1, ESCO1, ESYT1, EXT1, EZR, FAM120C, FAM13A, FAM168A, FAM222B, FANCI, FARP2, FASN, FBH1, FBXO11, FGA, FGFR1, FLNB, FOXJ3, FRA10AC1, FXYD5, GAPDH,
GARRE1, GCLM, GFM1, GINS4, GLI2, GLIS3, GLYR1, GNA12, GNPDA1, GOLGB1, GOLIM4, GPBP1, GPBP1L1, GPC1, GPC6, GPS2, GSPT1, GTF3C2, HACD3, HARS1, HDAC1, HDAC4, HDGF, HEATR1, HECW1,
HELLS, HNRNPA1, HNRNPLL, HSP90AA1, HSP90AB1, HSPD1, IGF2R, IGSF1, IGSF11, IMMP2L, INCENP, INPP4B, INTS10, IPO5, IPO8, ITCH, ITGAV, ITGB1, ITGB3BP, ITSN2, IWS1, JADE2, JAK1, JMJD1C, KANSL1,
KARS1, KAT6B, KDELR1, KIF13B, KIF14, KIF1B, KIF20B, KIF5B, KLHL9, KMT2A, KMT2E, KPNA2, KPNB1, KRIT1, KRT18, KRT7, KRT8, KRT81, L3HYPDH, LAMA5, LAMP1, LARP1, LARP4B, LDAH, LDLR,
LGALS3, LONP2, LRIG1, LRPPRC, MACROD1, MAML1, MANBA, MAP1B, MAP2K5, MAP3K14, MAP4, MAPK1, MBNL1, MCM4, MEAF6, MED13, MED13L, MED6, METTL16, MFN2, MGST1, MGST3, MKI67, MLXIP, MMS22L,
MPG, MPRIP, MRPS18B, MRPS25, MRPS27, MRPS34, MTHFD1, MTREX, MYL6, MYO10, MYO18A, MYO1B, MYO9A, MYOF, NAP1L1, NARS1, NBAS, NCAPD2, NCAPG2, NCOA6, NDUFS1, NIN, NOC2L, NONO, NOP58,
NQO1, NR2C1, NR2C2, NRP1, NSD1, NSD2, NSRP1, NTN4, NUDT5, NUP62, NUP88, NUP93, NVL, PA2G4, PACSIN2, PAK4, PARP1, PBK, PCDH9, PCED1B, PCGF2, PCGF5, PCNA, PDE4B, PDIA6,
PDSS2, PFN1, PHB1, PHC3, PHF14, PHIP, PIGF, PIK3C2B, PLCE1, PLEC, PLEKHA6, PLK1, PLXNA2, POLG2, POLK, POLR2L, POP5, POTEF, PPP1CC, PRAG1, PRC1, PRDX1, PRKCI, PRKDC, PRKX,
PROCR, PRPF38B, PRPF8, PRPSAP2, PRRC2C, PSMB7, PSMD1, PSPH, PTGES2, PTGFRN, PTMA, PTPN11, PTPN12, PTPN9, PUS7, RAB10, RAB11FIP1, RAB18, RAD21, RAD23B, RAD51B, RASSF3, RB1, RBM15, RC3H1,
RCOR1, RDH10, RGS3, RHBDD1, RHEB, RIC8B, RNASE3, RNF43, ROCK2, RPL19, RPL27, RPL37A, RPL38, RPL39, RPL8, RPLP1, RPTOR, RRM2, RSBN1L, RTN4, RUFY2, S100A10, S100A4, S100A6, SACS,
SBNO1, SCD, SDC1, SEC62, SELENOF, SENP5, SEPTIN7, SEPTIN9, SERBP1, SET, SF3B3, SFT2D2, SH3PXD2A, SIK3, SIL1, SKP1, SLC35F3, SLC46A1, SLC7A11, SLC7A5, SLIT3, SLTM, SMAD3, SMAD6, SMC4,
SMIM44, SMYD3, SND1, SNRPA, SNRPB, SNRPC, SNRPD2, SPAG9, SPIDR, SPPL2A, SPTBN1, SRPK2, SRRM2, SRSF10, STAT1, STK32B, STK35, SUPT16H, TAF1, TAF15, TANC1, TDRD3, TFPI2, THADA, TIAL1,
TKT, TLK1, TMCO1, TMED4, TMEM135, TMEM87A, TNFRSF1A, TNPO3, TNS3, TOMM40, TOP2A, TPR, TRA2B, TRAPPC12, TRIM16, TRIM28, TRIM44, TRIO, TRIP12, TRPC4AP, TTC19, TTLL10, TUBA1B, TUBB, TUBB4B,
TXN2, TXNDC12, TXNRD1, U2SURP, UBE2E2, UBE2G1, UBE2M, UBE2S, UBE3D, UBL4A, UBTD2, UGDH, UGGT2, URB1, USP22, USP37, USP9X, UTP20, UVRAG, VARS1, VCP, VIM, VIRMA, VPS13B, VPS41,
VPS72, VRK1, VRK3, WAC, WDHD1, WDR33, WDR35, WDR70, WIPF2, WWTR1, XPO1, XPO6, YWHAE, YWHAG, YWHAZ, ZC3H13, ZC3H14, ZC3HAV1, ZDHHC5, ZNF106, ZNF207, ZNF367, ZNF644, ZNF800

Down-regulated or lower (500):
SPG11, CYP24A1, FLNA, DSG2, TM4SF1, CNTNAP3B, TPM4, PDLIM1, TNFRSF10B, PPP1CB, IGFBP4, PPFIA1, PLEKHH2, FOXP1, FAM133B, LTBR, ARL15, CYB5B, ARHGEF11, TMEM51, PCNX1, RFX2, FBXO17, NCOA3, PDE8A,
ZMIZ1, NOVA1, LPGAT1, HECTD4, SVIL, CHORDC1, TAOK3, ARHGAP26, DCAKD, MEIS2, GIT2, RBM33, TRAPPC8, PLS1, MIA2, DDX39B, ZBTB20, SYNJ2, LPCAT3, RNF213, GTF2I, SLC23A1, SYNCRIP, WWC3, SLC38A2,
PRTG, ATP6V0A1, MACROD2, NF1, UBE2R2, CD99L2, SMURF2, ELMO1, NCOR1, GTF2F2, COL4A3, SH3D19, WSB1, RPL37, TFG, LDLRAD4, COX8A, RPL28, ATXN2, SMIM14, RAP1B, SLC22A3, QRICH1, STAT3, MZT2A,
SDCCAG8, ACSL3, LRP5, ST3GAL1, VKORC1L1, SHPRH, RPL23, TBK1, SMAD2, PRELID2, SMOC1, NR1D2, PHYKPL, SUMF1, ATOSA, TPM2, CMIP, ZBTB38, MAVS, MEGF9, ABLIM1, UEVLD, HNRNPU, PLEKHA5, BORCS5,
ITFG1, RPAP2, CHN1, NUDCD3, AKAP1, NBEAL1, THSD7A, NUMB, SNTB2, SLC39A14, COP1, FCHSD2, DGKH, GOLGA2, THSD4, TJP1, THOC2, FOCAD, GSE1, RNLS, TPM1, TANC2, RPL14, SEC24D, PSME3IP1,
ST3GAL3, DNHD1, PIK3CB, HERC1, ERCC1, LLGL2, P4HB, ZSWIM6, WDR43, UBR1, CPT1A, PDIA4, CAMK1D, SYT1, OXSR1, SERPINB1, RPS19, TOR1AIP2, ARHGEF28, ITGA3, NINL, ADAM9, TRAM1, KDM5B, CLIP2,
MAN2C1, BRD3, SKIL, RABEP1, SYNGR2, UPF3B, ARID2, KLHL5, AKR1C1, FCGBP, LRP12, EHBP1, PATJ, ZNF236, ST6GAL2, RPS6KA3, DHX32, RBM6, PKM, ZNF518A, ITSN1, ATXN3, LPP, GPHN, CRTAC1,
HNRNPD, VTI1A, KIAA0753, ATP2B1, MARK3, AKAP11, EPS8, TRIM37, PPIB, ITM2B, BAIAP2L1, SRGAP1, TM4SF4, FER, UNC13B, SETD2, BRAF, PCNX2, AUTS2, RSL24D1, PLS3, EIPR1, PRKCSH, GPCPD1, NECTIN2,
PPP4R3A, TIMP1, COX6B1, SON, NFAT5, TESC, BRD4, SLC35B4, DNAH14, FAM193A, SERPINE1, ARHGEF12, OGA, CAMK2D, IGFBP3, DSCAML1, ALDH3B1, RNF103-CHMP3, CERT1, SNRNP70, UBE2D2, DNMT3A, TMEM131, SNTB1, C5,
ARFGEF2, COL4A4, RARRES1, USP15, MZF1, MTUS1, BAZ2A, ATP11C, WDPCP, RAPH1, ADGRE5, TMSB10, NPAS2, PLCH1, KYNU, CACNA1D, CUEDC1, RBM47, GNAI3, MGLL, LIMCH1, PDE3A, NDUFAF6, RPS11, TTC7A,
FUT8, ST8SIA4, HNF1A, FHIT, RPL12, IGF2BP3, GPRC5A, NUP98, DAD1, MUC5B, RNF111, ZHX2, RPS3, BCAS3, DEK, CCDC57, FAM107B, USP53, BMPR1B, RCAN3, AGR2, SLC39A11, DST, RAB1A, SERINC5,
MUC5AC, BABAM2, CA12, SLC22A23, CLIP1, NRG1, AKT3, USP25, STIM1, DLG5, SCN9A, PDE4D, PPM1H, CNKSR3, FZR1, HLA-E, ABCC3, TMOD3, STAU1, STAT5B, PM20D1, B4GALT1, NBEA, ARHGAP18, ZBTB4,
TFPI, WDR59, BLVRB, OPTN, MLPH, TNRC6C, PCCA, SPIRE1, ANXA4, INPP4A, OGDH, PHLPP1, KLF5, OSBPL9, BCL11B, RPL35, ITGB4, ETNK1, CNTN1, CSPP1, BAMBI, PTPRA, WWP1, SQSTM1, EDARADD,
NAMPT, RPS20, THRB, SPSB1, DIAPH2, MYO1D, MBTD1, PARD3, RNF19A, ITGA6, MMD, CNNM1, GPD2, ZZEF1, TCF12, FNDC3A, KLHL23, AAGAB, EAPP, PPP1R9A, BCAS1, PTPRM, EPHX1, GAB2, APPBP2,
STK24, VPS54, CKAP4, BAZ2B, PPCDC, CP, GABRB3, MDM2, GFPT1, RHPN2, TMED3, FILIP1, PLCB1, ATE1, TASP1, AHNAK2, IDS, RNF41, ITFG2, CSTPP1, UTP6, GPATCH8, TNPO1, SIDT1, IBTK,
PMEPA1, GOLM2, MSI2, CCDC125, ATP8B1, NLN, SLC25A37, PALS1, MTFMT, CYP2S1, GPR39, PPP6R3, UTRN, TRA2A, PUM2, IREB2, ALDH1A1, PAPPA, HIF1A, CELF1, RALGAPA1, PDE7A, TBC1D8, CTSD, MAPK6,
LOC112694756, PDZD8, ERC2, APBB2, VPS35, UACA, PON2, POC1B, DHRS3, SENP6, FGB, C2CD3, PDK4, RPL18, SYAP1, PLOD2, VPS13C, SLC12A2, OPHN1, CALD1, UBE3C, PTPRG, ZSCAN5A, SEMA3C, RICTOR,
VMP1, SHANK2, GNAQ, USP34, DSTN, BTBD7, MAML2, NR4A1, PIEZO2, SEMA3B, NR4A2, ICE2, GULP1, SEZ6L2, FUBP3, CACNA2D1, ZFAND6, POM121, RAB3GAP1, MED15, RBM10, LRMDA, KIF13A, LSM14A, RPS12,
ANKFY1, RPS2, CALU, ZNF609, PRKCA, MARCHF6, LITAF, GSK3B, PRKCE, IGF1R, SLC41A2, PTGR1, ZNRF3, CD59, ABCC1, FHL2, HERC4, GPRIN3, AZIN1, SNX13, MTCH2, MORF4L1, LRBA, RERE, ZMPSTE24,
ABCC2, HNRNPF, NEDD4, NCOR2, PDLIM5, FN1, DNAAF9, RIMKLB, MCU, HGD, QSER1, R3HDM2, RSL1D1, DDX27, IL15, ZNF148, MAPK8, PIBF1, PDE7B, TRIM24, SLC25A16, RNF38, FAM177A1, ADCY9, HNF1B
